STIMATE
Homo sapiens, CM4AI KOLF21J CRISPRi Gene Perturbation Atlas, Harmonizome

Up-regulated genes (251):
KPNA7, RGS4, HLA-DMB, RMND5A, GFY, NMUR2, BLK, ANKRD30B, IL17B, SHE, SLC29A4, NIPSNAP3B, GC, ERVV-1, TUBA1C, SMLR1, KL, SKIL, LOXL4, CCDC78, CSF3, PTGS1, FOXN4, ERICH4, MSGN1,
MMP12, GJD4, TMC2, CFAP74, LY6H, TSHR, SELE, IL18RAP, MSLN, TMEM40, ITGB7, LSP1, CD6, BHLHE41, OR13A1, FGF10, SNAI2, PARP3, RBL1, OR13G1, HK3, CSRP3, ZEB2, SSB, UFSP1,
MANF, ART4, PABPC1L2B, PROC, RFX8, NFILZ, KLRF1, NHP2, CHTF8, EML1, ABCA8, TSPO2, FBXO39, ACP4, MYEOV, IFITM10, TRPC7, ARL14EPL, UPK1A, HMX2, OR6B1, DNAAF6, ISLR, GLP2R, VGLL2,
EPN3, NOTCH2NLB, CSTA, SBK2, FGD2, CELA2A, H2BC3, TMIE, PSMA8, NEUROD1, G3BP1, CHST13, FAM32A, POLR1B, MMP10, DNAAF19, CTNNA2, NR5A1, BTNL9, MYMK, PTH2, TMSB15A, MEIG1, CD160, AJM1,
HMGA1, CHMP3, PGA5, HAPSTR2, ANKRD36B, H4C14, CPM, TRIM29, GFAP, GRIN3B, PCDHB6, RASSF10, CXCR6, NOP58, EOMES, DEFB109B, TGM4, MASTL, DMRT1, MAGEL2, REST, CASP2, UGT2A1, RUFY1, ASIC4,
WNT8B, SLC35B4, FOLH1, LY75, ATP6V0D2, ERAS, NUTM1, H3C3, NOC2L, OR11G2, CDH22, LRRIQ4, NYAP2, POU5F2, NACA2, SDE2, NDRG1, TEX101, NPIPA9, RAET1E, GCSAM, NPIPB8, NHLRC4, SAXO1, CEP89,
PFN4, CMTM5, NR4A3, SH3BP4, SLC16A11, TDRD7, VAX2, PRSS55, NKX3-1, KEL, MESP2, INTU, USP6NL, DAND5, PCDHGA4, ARHGAP20, OIT3, RRP1, GATA4, GOLGA6B, KCNK2, PENK, PPBP, ZMYND15, CALML6,
TAS2R46, COXFA4L2, ZNF324B, XKR3, NMNAT2, BCO1, TLR6, HNF4A, SLC39A5, ZBTB12, WFDC13, RAD21L1, HBG2, APOH, PCDHGA2, GCM1, NOXRED1, PDILT, TRPA1, ATP13A4, SKOR2, SVOP, TYR, ZNF433, BTNL2,
ZNF843, RBMX2, SHISA8, PGC, MAMDC4, TERT, UCN3, PLAAT4, SGCG, ZSWIM4, APOC1, SERPINB9, ACTG2, SLFN12L, KCNN1, GPRC6A, FGFR4, C3orf80, ALLC, GAP43, ATP1A4, HTD2, CCN3, PACSIN3, OR2A1,
MYF5, CRNKL1, TMIGD2, AKR7A3, MAJIN, TMEM238L, GZMM, TXNDC8, GPR150, LOC128125816, PPME1, BIRC3, ZDHHC22, ACER1, DCAF4L2, TAF9B, HLX, PTRH2, ASCL1, ABCA13, APOA1, LYVE1, IRX4, CSTL1, COLEC10,
DNAH2
